# GSE126463_4_v_3_pomalidomide_human

Organism: Homo sapiens
Source: Harmonizome dataset RummaGEO Drug Perturbation Signatures
Set type: drug perturbation
Association: gene-drug perturbation associations by differential expression of gene following drug perturbation
Measurement: gene expression by RNA-seq

non treat disease multiple myeloma /variation wild type treated mm.1s human cell line peripheral blood vs aiolos kd disease multiple myeloma /variation knockdown non treated mm.1s human cell line peripheral blood (RummaGEO, )

Increased expression (427):
FCMR, TGFBR2, FBXO33, BRINP2, MCOLN3, MACO1, CCDC50, NBR1, GPT, DUSP5, HSPBAP1, FRMD3, CD59, PIK3IP1, RAB10, CDC42BPB, CCNDBP1, NUAK1, PLCD1, PTPRD, FMOD, SERINC3, NOTCH2, LRRN1, STX6,
STAT2, PON2, MARCKS, PNKD, SLC7A7, DTX3L, LAPTM4A, TAB2, ERBB2, GABRR2, CPT1B, RNF19A, GTF2IRD2B, PRNP, NLRP1, ENTREP1, ACBD5, ANKZF1, MAP7D2, LGI2, FAM222B, ST3GAL1, BACH2, FBXO34, MAPK6,
DYRK1A, TPRG1L, CREG1, ABHD2, CD86, RNF216, NCAM2, ZNF862, PABPN1L, HDAC4, BBS1, DEPTOR, SEC31B, RTP4, RASGEF1B, SULF1, POPDC1, CALCOCO1, SERPINF2, RAB12, LRRFIP1, C2orf42, STAT6, RND3, GSDME,
RAB11FIP1, YPEL2, ARHGAP22, ISCU, YPEL3, BTG1, GOLGA8B, TMEM43, SOX2, NPHP3, NFIX, C1orf54, DEPP1, ZDHHC11B, GNPTAB, RHOBTB3, CCDC127, NTAN1, ACD, MMP12, UBE2W, ICAM1, APPL2, FOXS1, GRHL3,
JHY, FAM43A, GJA9, SLC9D1, IGFBP3, BCL11B, MAML2, SHOC2, ANAPC13, KLF6, MYLIP, KIAA0319L, HBP1, REPS1, OTUD1, SEC11A, ST8SIA4, WHAMM, GPR107, VAMP3, DYRK2, SNX30, FXR1, BECN1, CAPRIN2,
ZBTB18, TRPV3, TLR6, PTTG1IP, MAN1A1, PARM1, ALDOB, IRF9, RASSF4, ARHGAP6, ZNF521, TMEM71, DNAI3, BEST3, SLFN5, IL3RA, PCDH1, RPS6, RREB1, DIP2C, TMEM127, CCNG2, CHRNA1, MAMDC2, LY96,
OSTM1, FOXO4, ACOXL, P2RX1, PELI1, NLGN1, MICAL2, FASN, HGSNAT, ITGAL, ASPNAT, HAVCR2, FBXO32, SLC7A6, DIP2A, EZH1, ANTXR1, SPRED1, ACSL1, CD53, NREP, MEGF9, CXCR4, NEK6, DCAF8,
SLC2A3, TMEM63B, PHLDA1, PCED1B, KHNYN, QPCT, BTG2, ERC2, SYPL1, AKTIP, C6orf120, IRS2, RPL5, RPS12, NFKBIA, SNCAIP, GOLGA8A, TNFAIP3, RYK, MAF, FYTTD1, ANTXR2, CTNS, GABARAPL1, MINDY1,
MLLT10, NOD2, SLC17A5, RPL23, CPEB3, TMEM59, MAP3K8, IFIT3, RNF103-CHMP3, IL6R, E2F5, TPT1, COMMD6, TBC1D20, SNN, COL4A3, ABTB1, CSRNP2, PLAC8, LAMC1, ST3GAL5, CTNNB1, WASHC2C, LGMN, RAB29,
CECR2, ORAI3, CR2, SERPINI1, PDCD4, AK9, MFSD1, FYCO1, PRG2, WNT5A, TMEM255A, INPP4B, LEPROT, M6PR, KLHL29, CSRNP1, TMEM267, PNPLA8, GADD45A, RRAGC, KDM3A, TLR4, PROX1, NBPF14, RBM5,
H2AC6, YIPF1, AMPD3, STARD9, PTPRG, KDM5B, TNRC6A, HSD17B11, MEX3C, TGFBR1, PIGR, ITM2C, ARL6IP5, CSNK1G3, LONP1, SEMA4D, DIPK2A, ARHGAP12, UPF3A, LY86, CCR1, TNFSF10, NECTIN3, TRMO, STRA8,
GSTA4, BTBD3, SLC38A7, HECA, CCNL2, NDNF, PARP9, WDR26, TM7SF3, NMRK1, NXF1, GSDMB, TGOLN2, RTN4, PNISR, OGA, SGK1, ADA2, RNFT1, PLK2, SERTAD2, CASK, NPC2, WASHC2A, CBLN3,
CREBL2, MERTK, MAP3K12, SGPL1, GARIN2, PLBD2, TNFRSF10B, ARID4A, RFFL, ATP6V1C2, SYNGAP1, CHIC1, PARP12, SCN9A, SESN1, ZSCAN26, ZNF548, EIF4A2, KRT15, H3C13, CCDC136, HMOX1, SCNN1G, NR2F2, NLRP5,
ZRANB1, CSAD, CFL2, IL24, IL10RB, CHD7, MAGEC3, ZNF740, GREB1, ARHGAP9, MAP4K4, FBXO10, PCYOX1, ENPP5, GALNT15, DNAJC10, WSB1, GNS, SERPINB6, TRANK1, FCHSD1, RPS27, MSR1, BMF, TMPRSS2,
LRRN2, NUB1, SLC9A9, AMPH, MYO7A, SERINC1, SELENOP, XAF1, DDIT4L, PTPRM, HPS4, SARAF, CHPT1, NRG1, TUBA1A, LITAF, GNAI1, SATB1, WBP1L, CD200R1, ITFG1, FLCN, CSGALNACT1, ASPH, ARHGAP18,
RPS27L, ABLIM1, SNX18, ODF2L, GALNT10, GCNA, CARMIL1, SHROOM3, MTSS1, SDC2, PON1, TNFRSF10D, ASAH1, LTAP1, SSBP2, SPAG9, MPZL3, NLRP4, RAB3IL1, LMBR1L, BRD8, GINM1, CXCL12, TRPM8, CNNM4,
AGO4, TSPYL1, PPM1H, PCBP2, PCMTD2, RPL6, PM20D1, CILK1, USP38, CLCN6, VEPH1, NBPF10, ANK3, WDR19, SPTLC3, ZHX2, TMEM87A, NAV2, APLP2, NFE2L2, TPCN1, CDH2, CEACAM1, APOL1, CREBRF,
ZNFX1, SECISBP2

Decreased expression (814):
TAF5L, YWHAG, DERL1, VAPA, GALNT14, AACS, KAT7, YWHAB, SLC25A17, EIF4A3, PTPN3, LBR, NUS1, DPEP2, KANK2, BAZ1A, SLTM, SEC22A, CS, ZCCHC10, EIF4A1, UNG, GLCCI1, MBOAT2, TPX2,
PSMA2, IMPA2, RNF168, GINS2, AQP3, GOT2, DBI, GRSF1, SSBP1, PINX1, PPY, TM9SF3, NOP14, SNRPD3, MTREX, SELENOT, SF3A3, PPP2R1B, SPCS2, KIF23, IGF2BP2, GDNF, WARS1, MPC2, SRGN,
SRSF7, KIF2A, HMGCS1, MAP7D3, POLD3, TIMM21, APOBEC3C, BLMH, SPTBN1, FDPS, DNMT3B, EZH2, FDFT1, CHAF1B, FAM111B, NPNT, MAL2, MCM7, GLO1, PIM2, PPA1, SAE1, GNL2, SVIP, PRPF38B,
NDUFS1, SLC25A12, FRMD6, CDC20, ZWINT, KCNS3, USP13, PDE12, HSD17B4, PTMS, LUC7L2, EFTUD2, BRCA1, NUP155, PDLIM3, TRMT2B, DARS2, PEA15, ADISSP, RNASE3, KPNB1, CCT7, CEP72, R3HDM1, CDCA3,
DYNLL2, KIF21B, SLC39A8, PCNA, DTL, POLR3K, FANCI, LYPD6, WDR76, CENPO, PRPF38A, GLDC, GMPS, SF3B2, MON1B, RRN3, EEF2K, HBD, MIS18A, CHAF1A, SPATS2L, CMAS, TIMM8A, AHSA1, INTS7,
NLE1, UAP1, HMGB3, DDB1, FKBP11, TFAP2C, SLFN11, LDHA, KANK1, SMOC1, RBBP7, MPZL1, BUB3, SMC1A, MRPS18C, CCT3, RFC5, STMN1, EIF2S1, TIPIN, NT5E, TAC4, CDCA5, CDK2, E2F1,
MARCKSL1, RAD51AP1, MRPL40, GGA2, NUP93, CNOT9, CD74, SRPK1, PRPS2, KHDRBS1, KIF20B, MCM4, SDHD, DONSON, UTP4, FBXL7, UBL4A, SFXN2, RAN, GFM1, NOP58, FHOD1, CIAO2A, TRMT6, DDX56,
RNASEH1, CREB3L2, GFI1, VDAC3, SHMT2, LPL, BTN3A2, IDI1, CDC7, MUSK, HSPA8, SFXN4, UBE2V2, ZNF215, EARS2, VOPP1, IRF4, TMEM33, SHCBP1, MACC1, HSD11B2, EXOSC9, SPTB, HNRNPD, DROSHA,
LAX1, CCNA2, PRRC1, RBMX, BARD1, SPARC, VRK1, COASY, WDFY2, KIF15, RUVBL1, NUCKS1, HSPH1, HOXC4, NPR2, NEDD9, VIM, AMOTL1, H2AZ2, NASP, CTSC, TIMM50, SLAMF7, KCNQ5, RBBP8,
DCAF12, CCDC134, PRDM1, HAUS1, PROB1, GSPT1, SLC71A2, HNRNPK, TIMM17A, BRI3BP, PM20D2, FKBP5, CSE1L, SUB1, DNAJC9, SSR1, SV2C, POLR1B, EBNA1BP2, LRRC59, ST8SIA2, PALM2AKAP2, CCT2, PAGR1, ALDH18A1,
EIF3M, TSR1, UBE2N, TXNDC5, PAICS, PSMD1, ALKBH2, INSIG1, UBE2L3, TUBB, SF3B3, DIXDC1, SEPTIN11, ARHGAP42, ZDHHC23, SRP54, AARS1, HIP1, XPOT, MDH1, RAB27A, IPO5, CDCA7, ITGA3, NIPAL3,
PPP1R3G, KBTBD8, CLSPN, HADH, CKAP4, NDUFS2, CFH, ACTL6A, UBA5, RUNX2, CYB5B, ESCO2, SEL1L3, NCAPD2, FLNA, CGAS, MARS1, PA2G4, KLHDC10, FSD1L, GPC4, BOLA3, DSCC1, MRPS23, NIBAN1,
BZW2, ANP32E, APEX2, EIF4H, SMIM13, CCNB1, ARF3, PNO1, TFAM, DCTN5, HSP90B1, CCND3, MTCH2, AMPD1, CPSF3, HASPIN, MELK, RALA, ARHGAP23, VDAC1, KIAA0040, SEC61B, HOOK2, RFC2, MTHFD1,
RRM1, XPO7, HNRNPC, IGLL5, C1orf226, DDN, BTN2A2, GORASP2, HMGN1, ADGRG5, HOOK1, CCT4, REXO5, MSH2, TEX2, CUL1, ATP1B3, DUT, RGS16, E2F7, PHAX, B4GALT1, SRSF1, NUP50, SLC25A15,
DLG5, NPM3, ACAA2, RAD51D, HMGN5, SOAT1, GPT2, MCMBP, SLC25A37, MYH10, TCHH, SIN3A, HEMGN, NFE2L3, RNASEH2B, MAD2L1, FBXO5, IDH3A, YTHDF2, SNRPD2, HMGN2, MRTO4, PTPN7, MAP3K21, GNL3,
SLC20A1, DHFR, PTPN1, CRLF3, COX7B, LDLR, TEAD4, MICAL1, CLDN10, PDE4A, CCT6A, ATP5F1A, PHETA2, DPYSL2, KIF11, HSPA9, TMEM214, PKM, MEF2C, HELLS, PCCB, PGRMC2, BEND3, ATXN7L3B, SEC14L3,
C3orf70, TRIM35, NDUFAF4, XRCC5, CCT8, MSH6, CYB5A, SNRPA1, DBF4, B4GALT6, BLM, SLC39A9, CNOT11, UBR7, QTRT2, FBXO41, PTGES3, PLK1, E2F2, MANF, UBE2T, FBH1, HSPA14, UTP20, LYAR,
MCM3, OXCT1, GARS1, LSM2, GGCT, RFX5, PSMG1, HMGB2, NUP188, DENND2C, APOBEC3B, TRIM14, SLBP, SLC25A21, PRPS1L1, SSRP1, ATIC, XYLT1, NLRP11, S100PBP, CENPW, HNRNPAB, NALCN, TUBGCP3, CYP26A1,
PRDX3, SPC25, CEP85, MCCC2, MAT2A, NCAPG, MAPKAPK2, ZBTB14, CAV1, UHRF1, CDK5RAP2, RRP1B, PELP1, IARS1, MIURF, LRRCC1, PRMT3, TACC1, LDHB, PRPSAP1, GNPDA1, YEATS4, METTL21A, SLC35B4, SSR3,
SLAIN1, CAPN2, MAP3K20, TTLL7, RBBP4, NOL11, RFWD3, PGK1, ATP8B2, PDHA1, TRIM26, CDK1, NCAPG2, FECH, TARS1, PARP1, HPRT1, CASP2, SYNCRIP, DIAPH1, LMNB1, ANXA5, CISD3, SMARCC1, MCUR1,
TSPAN33, SRFBP1, CCNE2, GART, WDR3, ABCB10, MAGOHB, FAM162A, SRSF3, SNRPF, CNTN1, PRIM2, G3BP1, TOMM22, ALG8, ATP5F1B, ARFGAP3, INAVA, TCF19, SLC16A1, PCLAF, STK39, AKR1B1, CACYBP, CHEK2,
CDC5L, CDC25A, NDUFB4, HERPUD1, MTBP, TYMS, UBE2D2, CDC123, WDR4, MAPK14, SH3D19, PAPSS1, MAPRE1, ALDH5A1, RCC2, LAS1L, EXOSC8, FREM2, P2RY10, NOC3L, CDC25B, MKI67, CBX5, XBP1, MELTF,
CIITA, CORO1C, PTMA, ZMAT2, HNRNPU, AK2, CPOX, DCAF7, SLC7A1, GRB14, RPIA, MEI1, SLC31A1, ADAMTS15, PDIA4, TWNK, POLA2, CCNE1, UQCRH, ATP5F1C, SLC35F2, NAE1, ARHGEF9, RIOX2, WDR12,
CEP70, CHST12, PDLIM1, RBM8A, BHLHA15, ERCC6L, MCM8, UBIAD1, SLC44A1, TMEM106C, PCID2, VAV2, SERPINE2, CCR2, SRPRB, FRMPD4, SPCS3, SLC39A14, SVIL, MTHFD2, SMARCA2, SKA1, WDR5, POLR1F, TUBG1,
NEU3, PLCXD1, PRKCA, DHX33, OSBPL1A, ILF2, ABCE1, MGST3, TCP1, MLLT6, HSP90AB1, SPATS2, ATAD2, ACTR1A, CYCS, RMI1, SOAT2, HLA-DPA1, GOLT1A, NONO, SPAG5, CCNF, TNFRSF17, DUSP7, SERBP1,
IFNAR2, RAD18, CCT5, NUP35, BRIX1, MBD4, EXO1, GEMIN5, CDC6, EIF1AD, SLC1A5, ANP32B, HAT1, BTN3A3, ZNF583, NBPF8, MRPL39, LRIG1, ANKRD16, CDC45, POLR2B, DPF3, IVNS1ABP, TP73, GALM,
POLR1A, CSRP1, SPATA13, RABEPK, KIAA1549L, MMS22L, AHCTF1, RFC4, NIP7, TRA2B, BIRC5, CEP55, SKA3, KLF13, TSPAN7, NDUFAB1, TFB2M, POU2AF1, RRP12, STK38L, MRPL17, TCOF1, HARS1, POLE3, RAB3IP,
RDH14, SRRM1, ITGB1BP1, ARHGEF26, GPRC5D, EXOSC2, ISG20L2, RBM15, ADGRA3, DHCR24, UTP14A, PKP2, FAR2, MYCBP, NOLC1, XRCC6, SH3RF1, CENPL, DIS3L, SEC24D, RTF1, RTTN, HSPD1, HSP90AA1, MCM10,
SLC7A5, POLA1, PSME2, MPC1, IMMT, EIF3J, PSAT1, HJURP, LRP8, NSUN2, BUB1B-PAK6, APPL1, RINT1, ELMOD1, NUP107, NCAPD3, TOMM70, PSME3, MSN, CTPS1, TMPO, C5orf22, COA7, CRKL, MCM6,
RRM2, KIF20A, TSPAN5, GNPNAT1, NUP205, NANS, GTF3A, NUP160, SLFN13, NUDT5, YWHAH, NNT, TFDP1, RANBP1, GOLIM4, SSB, ARSI, CAV2, TNPO3, PIP5K1B, LAMP5, METTL16, E2F8, TPI1, UBE2G1,
CCSAP, PITPNB, FEN1, NTRK2, LRRC8C, NABP2, MRPL32, UQCRC2, HMGN4, HNRNPA3, TIFA, KLHL42, FAM20B, MYB, GPATCH11, FKBP4, STIL, FARSB, CHAC2, KLF11, PNN, HSPA4L, EIF2S3, CHEK1, CKS2,
PRDX1, CBX1, HNRNPR, RAB33B, UNC13C, SNRNP25, NLRP7, DNAJC25, SEC11C, MSANTD3, AKAP1, SCD, PSMD14, YARS1, TENT5C, SEPTIN6, TMEM97, MARS2, NUSAP1, DNAJC5, MTMR1, LHFPL2, IL27RA, SPNS1, SLC25A20,
UMPS, SLC25A5, PSMD11, TOX4, OXTR, NAT10, JCHAIN, FANCL, NOP9, NUDT21, CRTAP, SMARCE1, MAGEF1, ELAVL1

Study: GSE126463
Link: https://rummageo.com/term-search?q=GSE126463
